GSE210655 3 V 0 CISPLATIN MOUSE
Mus musculus, Enrichr library RummaGEO DrugPerturbations 2025

Study: GSE210655
Set type: genes differentially expressed after treatment with a drug or compound
Resource: https://rummageo.com/

Up-regulated or higher (1767):
Get4, Canx, Furin, Tpd52, Cubn, Pigt, Micos13, Rundc3a, Tmem160, Mrpl32, Slc15a2, Arfgap2, Dap3, Ncaph2, Ndufb5, Aup1, Slc49a4, Rps3a1, Cryl1, Tmem101, Fundc2, Galnt18, Slc17a5, Pef1, Pih1d1,
Nucb1, Sil1, Sesn2, Slc25a5, Vps37b, Psmd10, Kdelr1, Nfe2l2, Dbi, Trnau1ap, Mea1, Txndc12, Slc38a10, Nkx3-1, Prdx5, Coxfa4, Rnf187, Ncln, Ddt, Bri3, Itm2c, Mrto4, Ghitm, Mthfd1, Mvd, Rpl34,
Tspan4, Chmp2b, Aar2, Tmed7, Tmem9, Ugp2, Acy1, Idh3b, Pttg1ip, Ubac2, Rpl22l1, Got2, Selenot, Anxa7, Pex39, Immt, Sh3tc2, Trappc3, Slc20a2, Timm13, Gpr146, Dnajc22, Churc1, Rpl18a, Ndufa9,
Gpx1, Rps24, Cth, Gfer, Samm50, Lrp11, Gramd1b, Maf1, Cops6, Tmem223, Tsku, Actr2, Fuca2, Srpra, Cisd1, Acad9, Itpa, Polr2f, Cxadr, Tmem147, Atg12, Ssna1, Rpl22, Npl, Acat1,
Herpud1, Prkag1, Lonp2, AU040320, Cnih4, Unc50, Ndfip1, Nt5c, Gna13, Rplp2, Izumo4, Hdac3, Marchf2, Rps3, Lmna, Mrpl30, Rps15, Cyp7b1, Klf15, Treh, Hmgb1, Tomm22, Gpx3, Lonp1, Atp11b,
Tmbim6, Snx17, Pold4, Hacd3, Cd302, Rpl13a, Mif, Upb1, Fpgs, Txndc15, Hadhb, Gatd3a, Hibadh, Pdcd6, Pxmp2, Slc13a1, Hspa9, Ube3c, Ipo5, Hmgn2, Atp6v0b, Fggy, Man1a, Coq2, Clic1,
Cfb, Uqcr11, Aig1, Pik3c2a, Ppie, Cmpk1, Miga2, Ddrgk1, Rpl18, Btd, Cd151, Gcdh, Aldh7a1, Dtnbp1, Asah1, Psmb3, Timm8a1, Folr1, Alg1, Ndufb1, Tsc22d1, Ptpmt1, Romo1, Ptdss1, Pxmp4,
Bap1, Atp7b, Tspan3, Cdk5rap3, Selenof, Rps16, Dcxr, Rack1, Chchd3, Mrps7, Scamp2, Surf1, Rps18, Itgav, Trappc4, Hmgcs2, Asph, Klf10, Htatip2, Sgk1, Pigq, Naxd, Acox2, Cyb561d2, Mccc1,
Mat2a, Srprb, Erlec1, Taf10, Nme6, Gpd1l, Akr1a1, Smagp, Sergef, Mrpl10, Bag2, Tmem276, Klf13, Ddx6, Mvb12a, Txn2, Nop10, Vnn1, Atp6v1f, Pigs, Laptm4a, Mtmr14, Fars2, Hmox1, Atp5f1b,
Rabac1, Hadh, Hgsnat, Trib1, Ddr1, Dpagt1, Gpt, Endog, Brk1, Capg, Gps1, Tspan31, Atp5mf, Cbr1, Tomm70a, Slc6a13, Hycc2, Pdcd10, Tsen34, Nip7, Rtn4, Tuft1, Dnajc15, Cmbl, Sidt2, Tomm5,
Ostf1, Avpi1, Cr1l, Atl2, Rdm1, Dctn4, Ppp2cb, Lrpap1, Tmem168, M6pr, Trpv6, Cldn3, Adh5, Cstb, Mpdu1, Lclat1, Rap1b, Smpd1, Mrpl33, Etfrf1, Slc41a2, Tprn, Etfb, Arhgdia, Rpl9,
C8g, Ufc1, Hmbs, Supt4a, Map2k3, Fbxw8, Atp5mk, Gck, Slc38a3, Whr1, C1galt1c1, Slc6a18, Atp5mg, Polg2, Vkorc1, Crim1, Ifrd2, B4gat1, Saraf, Rps17, Fads2, Wnt5b, Csrp2, Slc7a7, Phb1,
Sfxn1, Sirt3, Mmut, Blvrb, Mrpl20, Tmem38a, Nudcd2, Psmd8, Eef1g, Parl, Gkap1, Lamp2, Vasn, Ivd, Cox8a, Tmem38b, Pdxk, Dnaja2, Aacs, Hras, Slc35f5, Haao, Nfu1, Degs1, Timm17b,
Sec62, Psmb5, Psme2, Erp29, Lpcat3, Mpc2, Acsl5, Gpx4, RNASET2, Hemk2, Tmem192, Cenpx, Phf10, Stoml2, Rpl7l1, Slc25a11, Aen, Dctn3, Oplah, Ppic, Arf5, Emd, Pgls, Gipc2, Pin1,
Il13ra1, Cds1, Castor1, Rnh1, Tmem18, Sft2d2, Slc37a4, Slc25a30, Nnt, Maip1, Pkp2, Tmem185a, Gsr, Dmac1, Aass, Tmem219, Ppp3r1, Aamdc, Acadvl, Cops9, Mrpl14, Slc26a1, Pnp, Siva1, Cspg4,
Ssr2, Pkig, Cox6a1, Itpr1, Thoc7, Dstn, Cdipt, Htra1, Cct5, Ugt3a1, Slc52a3, Map1lc3a, Prdx2, Mrps26, Rnf128, Kcnj16, Ptges2, Trp53inp1, Peds1, Acaa2, Aspscr1, Cenpb, Eif2s2, ZNF688, Zfp706,
Chchd1, Tnip1, Eif1ax, Dpm3, Dohh, Cdc50a, Timm17a, Cox7b, Alg10, C1d, Flvcr2, Cox6c, Jagn1, Dusp28, Map3k2, Igsf5, Rcc1l, Khk, Igf1r, Smim1, Igfbp4, Rpl24, Rpl41, Tcta, Msrb1,
Rps19, Ano10, Nedd8, Tmem120a, Tmed3, Gstz1, Pgam1, Minpp1, Mtch1, Psap, Rpn1, Ctsd, Cgref1, Hyal2, Tmem259, Abcb6, Glod4, Slc25a16, FTL, Syngr2, Gfus, Zfyve21, Slc25a20, Nme3, Sdhd, Slc2a5,
Chrac1, Cdc42se1, Aqp1, Slc35e1, Wdr36, Ghrl, Tmem11, Hpn, Mrtfa, Hmgcl, Rps7, Slc33a2, Mrpl58, Cldn12, Tsfm, Cdc34, Cops7a, Foxo3, Atp6v1b2, Tmed2, Entpd2, Atpaf1, Surf4, Apob, Rplp1,
Eif1ad, Nfs1, Ctbs, Qdpr, Gtf2h5, Sypl1, IFI27L2, Pgk1, Spcs2, Mcrip1, Anapc1, Ergic3, Rpl14, Cog4, Sumf1, Timm50, Hebp1, Cystm1, Trmt6, Rab5if, Rpl6, Dnajb11, Slc39a5, Rpl17, Tmem53,
Vdac1, Asah2, Slc6a8, Cldn4, Asb9, Aco1, Commd5, Otub1, Man2a1, Clta, Gpr108, Slc30a1, Cd320, Scand1, Fitm1, Tspo, Ndrg1, Drg1, Tm2d2, Pex5l, Pex5, Ccpg1, Ptprf, Pex11g, Tspan33, Gne,
Emc6, Slc5a11, Polr1c, Sgpl1, Bnip3, Eef2kmt, Suclg1, Mlycd, Ric8a, Epha1, Tmem125, Tmem106a, Tmem174, Rtca, Cnpy2, Slc30a2, Pepd, Prelid1, Trappc6a, Dad1, Rab5c, Gcsh, H2az2, Clybl, Rps29,
Plscr2, Dpp4, Sptlc1, Ctsh, Mcfd2, Rpl32, Slc48a1, Ppm1a, Abcb8, Aprt, Tufm, Pim3, Scpep1, Gnpnat1, Acad11, Usp2, Timm8b, Tmem234, Tst, Hint2, Atp6v1a, Ndufb8, fh, Uqcrq, Gstk1,
Psmd2, Bdkrb2, Smdt1, Nr1i3, Gns, Eif3k, Parp10, Aldh6a1, Rpl4, Psma2, Ifi30, Btg2, Ppib, Susd6, Chp1, Sf3b5, Adipor1, Ass1, Cpeb4, Tmem176b, B4galt1, Atp9a, Gclm, Gipc1, Ndufaf6,
Ndufs2, Hprt1, Polr1d, Spcs1, Ccs, Os9, Timcc, Tspan1, Acsf3, Gss, Smim7, Tomm7, Slc9a6, Prkab1, Nubp1, Lman2, Oaz1, SERHL2, Slc15a4, Aldh1l1, Lrp10, Ndfip2, Nectin1, Guk1, Mrpl37,
Abca5, Dars1, Mcl1, Acads, Prrg2, Mpzl2, Ndufa3, Wsb1, Atp1b1, Pck1, Atp5f1d, Slc35h1, Nubp2, Plxnb2, Ggh, Bcl2l1, Pccb, Mrpl36, Enpp2, Cttn, Amfr, Mafk, Tm2d3, Slc35a3, Nectin3,
Nbas, Vma12, Kcnj15, Ncbp2as2, Asl, Rps28, Kdm5a, Mrps18b, Ube2a, Qars1, Sap30bp, Gjb1, Ubl3, Ldhd, Nr2f6, Rnasek, Slc39a9, Fbp1, Uxt, Jkamp, Paqr5, Psmb4, Emc8, Anapc7, Bad,
Eif6, Tmbim4, Prodh, Erln, Msra, Rnf114, Ddost, Sqstm1, Cyp27a1, Lamtor5, Thap12, Zdhhc7, Enpp1, Slc23a3, Degs2, Yipf5, Pex16, Rpl39, Cers2, Ctps1, Slc5a8, Tomm20, Tmed9, Prss8, Mrps12,
Cox14, Klhdc7a, Oxld1, Ormdl2, Chmp1a, Sdc1, Nrbp1, Ephx2, Eif5a, Dnajc10, Uqcc1, Cdcp1, Dhps, Commd4, Crbn, Mia3, Atraid, Ctsl, Sec24c, Cd63, Smim8, Ssr4, Tmx1, Uqcrh, Lgr4,
Apom, Adk, Trappc2l, Triap1, Prmt7, Fkbp5, Tmem183a, Hint1, Per3, Agtrap, Calm3, Per1, Ace2, Ahcy, Sdhaf1, Ndufa7, H2az1, Anapc11, Gabarap, Mrps18c, Mmadhc, Rps25, Ier3, Dctpp1, Mydgf,
Rps13, Tm9sf1, Rpl23, Cyp4b1, Kars1, Myo6, 2510039O18Rik, Cyc1, Ndufa1, Rnf13, Rbm3, Naglu, Rnf149, Txn1, Phb2, H3-3A, Plekha8, Timmdc1, Psmb6, Tbca, Serf2, Aco2, Rps21, Dbp, Galns,
Dgcr2, Lad1, Ndufb10, Poldip2, Tbrg1, Dera, Tmem205, Mpc1, Vbp1, Mcrs1, Atp5if1, Rps10, Rnf121, Ndufs3, Ndufb3, Clu, Ubald2, Ldhb, Nampt, Fam174a, Stx3, Mrpl17, Retsat, Cox7a2l, Tm9sf3,
Creg1, Snta1, Smpdl3a, Mapk8ip1, Rpsa, Tubb4b, Tm7sf3, Mtg1, Ndufb4, Perp, Cirbp, Txndc17, Mrpl57, Lrig1, Nop16, Slc16a9, Tgfbr1, Dus1l, Urod, Tatdn2, Atp5f1e, Aldh2, Cox6b1, Ubxn6, Nudt1,
Scap, Smad5, Hsd17b4, Sft2d1, Nuak2, Emc10, Ttc38, Etfa, Smim24, Rft1, Slc52a2, Map1lc3b, Ppp1ca, Adtrp, Reep5, Napsa, Mpnd, Gdf15, Slc35f6, Gpm6a, Mep1a, Folh1, Ptdss2, Rexo2, Rpl7a, Prdx1,
Stard3, Tmem127, Rplp0, Pla2g12a, Micos10, Yme1l1, Rora, Iars2, Amdhd2, Bud31, Mrps27, Plin2, Tmbim1, Spint2, Atp6v0d1, Pcyox1, Manf, Coa3, Psmc3, Dnph1, Nit1, Rpl13, Cox7c, Mdh2, Eif4h,
Psat1, Hs6st1, Tmem256, Ormdl1, Psme4, Mmgt1, Tbcb, Ttpa, Gnb2, Ndufa8, Cisd2, Cebpzos, Txnrd1, Tmed4, Tma7, Fis1, Pgap3, Rer1, Ei24, Abat, Pip4k2c, Rps2, Emc7, Dglucy, Mrps18a,
Vps28, Aurkaip1, Polr2e, Skp1, Egln2, Cdkn1a, Prdx3, Ilf2, Glrx3, Slc71a2, Pigx, Nfkbiz, Pdha1, Tusc2, Stard10, Slc66a2, Dnajc3, Tmed1, Avl9, Rpl8, Tmem258, Syap1, Naca, Cpt1a, Smim20,
Them6, Adap1, Slc31a1, S100a1, Itch, Sec61g, Pmpcb, Ndufb9, Vps29, Mul1, Cyba, Trp53i13, Sod3, Dolk, Ilrun, Ssu72, Tusc3, Ech1, Itprid2, Ddc, Cd81, Xbp1, Pgrmc1, Sars1, Arg2,
Lman1, Tm6sf2, Cnih1, Coq8a, Chst7, Tmem128, Uqcrc2, Trpt1, Rps9, Zdhhc5, Ldha, Eva1a, Acadm, Hint3, Nit2, Eci2, Isca2, Abhd16a, Mrpl27, Psmd6, Blvra, Washc3, Hax1, Mtfr1, Gemin7,
Timm22, Mrpl46, Elmod2, Tmem184a, Srp72, Ptpn1, Ggact, Apoh, Bckdha, Tmem19, Narf, Mindy1, Mrpl12, Bcat2, Apmap, Igf2r, Dnaja3, Glb1, Gtf3a, Slc22a7, Enpp6, Mccc2, Arpc5, Usp9x, Fmc1,
Mocos, Eif3l, Pop5, Rps27l, Lgmn, Fcgrt, Swi5, Ndufa6, Armc12, Wdr72, Cant1, Spp1, Rbks, Rhoc, Rxra, Naxe, Gde1, Krtcap2, Mrps28, Suds3, Wdr83os, Vamp8, Bcap29, Eif3e, Cldn14,
Rp9, P2rx4, Clptm1, Psmd13, Entpd5, Rpl11, Pink1, Mrpl53, Atp5po, Hadha, Tsc22d3, Tcn2, Cib1, Sigirr, Rdh16, Tm2d1, Lrrc58, Skic8, Wfdc2, Mgat2, Mogat2, Agt, Alad, Slc3a2, Cds2, Hbp1,
Eeig1, Lrrc19, Pex14, Acot12, Pcna, Fitm2, Arih2, Ap1s1, Grina, Wls, Klf1, Krt8, St7l, Aimp1, Cript, Aqp11, Ndufa2, Creb3, Aadac, Slc27a4, Pmm1, Psmg3, Chchd10, Cebpb, Psmb7,
Apoc3, Pdrg1, Eif3f, Eif2d, Gldc, Apeh, Npc2, Amn, Gpc1, Acox3, Hsd17b11, Edem1, Ggt1, Clrn3, Abhd17a, Ace, Lyrm1, Enpp5, Elovl1, Manbal, Otulin, Impdh2, Fech, Erlin2, Ninj1,
Rtn3, Atp6v0e, Marchf6, Gnmt, Ctsz, Slc13a2, Erlin1, H13, Uqcrc1, Tpi1, Bag1, Dhrs7b, Naprt, Nr1h3, Fuca1, Bphl, Prr15l, Crot, Pnpla8, Fzr1, Coasy, Fam234a, Gm2a, Cldn2, Mettl23,
Blmh, Arl1, Slc19a1, Tmem222, Rpl3, Emc4, Echs1, Slc4a4, Hsd17b8, Ap2a2, Rab20, Prkcsh, Pgm1, Nceh1, Atp5mc1, Lap3, Spink1, Tmem37, Psmc1, Ndufv1, Gsto1, Ncoa4, Cdhr2, Cct2, Arsb,
Pex7, Reep3, Glud1, Ndufa11, Ccl20, Yipf3, Higd2a, Wdr45b, Chchd2, Tmub2, Myh7b, Ptpa, Tmem35a, Shld2, Tmem238, Sf3b2, Zfand2b, Eif3b, Slc19a2, Phpt1, Grn, Elof1, Derl2, Atp5pb, Acsl4,
Vps25, Flot2, Ocln, Lamp1, Pcmt1, Tmigd1, H3-3B, Commd6, Slc25a48, Tmx2, Rtcb, Rfc2, Dram2, Glb1l2, Fdx2, Rmdn3, St14, Pth1r, Mrps24, Tiprl, Aldob, Mrps34, Cln5, Eif3h, Mgat4b,
Wsb2, Glo1, Golt1a, Pdf, Galnt2, Orai1, Dcaf8, Gstt1, Uqcc5, Shpk, Glul, Adra2b, Vkorc1l1, Coq9, Yif1b, Aph1a, Mb21d2, Ltbr, Zfand1, Ak2, Rxylt1, Selenop, Sdf4, S100a16, Tollip,
Mien1, Lpgat1, Abhd12, Gramd2b, Uqcr10, Gas6, Coa6, St13, Tmem115, Ephx1, Psma1, Ctsf, Sugt1, Plin3, Tmem242, Slc37a3, Itfg1, Mgmt, Tmem248, Rpl35a, Diablo, Tmed6, Urgcp, Bmp6, Syt12,
Dtd2, Slc22a6, Ebp, Cd99l2, Vdac3, Cacfd1, Gc, Chmp6, Tef, Neurl1a, Lyplal1, Gjb2, Derl1, Mpst, Lsr, Ube2d3, Brms1, Cldn7, Tgfbrap1, Icmt, Cln6, H2aj, Slc67a1, Slc35b2, Cdr2,
Lamtor1, Vcf1, Slc25a25, Ubr3, Abhd14b, Rps6, Ddx1, Tmem116, Errfi1, Emc3, Scamp1, Atp6v0a4, Slc5a6, Yipf1, Ndufaf2, Eif4a1, Timm44, Nhp2, Mfsd1, Erbb3, Sord, Top1mt, Acadsb, Orai3, Ddb1,
Lsm4, Glrx, Tacr1, Rps5, Hacl2, Grhpr, Aamp, Arpc4, Hgd, Ptgr2, Reep6, Cda, Il17rc, Ndufb6, Ube2z, Retreg3, Naga, B3gat3, Glrx5, Mrpl11, Svbp, Thnsl2, Klf9, Tex264, Unc119b,
Bloc1s1, Gadd45g, Mkrn2os, Yif1a, Psma6, Slc39a14, Ptprj, Adam9, Ldaf1, Stard5, Btf3, Colgalt1, Rps27a, Clcn2, Erbin, Ywhaq, Crb3, Rhod, Larp4, Mrps16, Galc, Gprc5c, Fkbp8, Nqo1, Bcap31,
Nsa2, Etnk1, Slco3a1, Cd164, Rps23, Acad10, Mfsd11, Gdi2, Atp6v1e1, Ostm1, Psma7, Cops5, Trappc9, Selenos, Tmem178, Cd47, Cryz, Echdc3, Bola1, Apoa4, Rps8, Stk16, Nek6, Atg101, Pdcd2l,
Rps15a, Slc23a2, Cpn1, Nudt8, Rhbdd2, Eef1a1, Rpl19, Iscu, Mtarc2, Cltb, Rpl15, Tlcd4, Sdhb, Tnfrsf12a, Ipo7, Dnajb9, Sar1b, Plxdc2, Pnkp, Cdk2ap2, Mfn1, Chid1, Erg28, Urm1, Mfsd12,
Epop, Crls1, Psma5, Etfdh, Itgb8, Nap1l4, Nr1d2, Eif3i, Klhdc2, Ttc39c, EIF2S3, Med22, Zfp771, Ghdc, Tuba1c, Acot8, Sod1, Itm2b, Pithd1, Igbp1, Ndufs7, Atp5f1a, Gpn3, Cox4i1, Babam2,
Srp9, Cd24a, Cct7, Mettl26, Atp6ap1, Atp1a1, Kif1b, Hfe, Ttc36, Dao, Morf4l1, Ctsb, Rpl35, Klhl9, Atf6, Idnk, Gpat4, Ndufab1, Gcat, Tmem252, Antkmt, Cyp2e1, Hscb, Rbm47, Vmp1,
Nrg1, Tob2, Aldh4a1, Mtln, Nudt16l1, Bsg, Polr2j, Limd1, Dph3, Mpv17l2, Suox, Slc25a39, Hbegf, Slc39a8, Hibch, Lgals3, Park7, Alg5, Slc17a1, Pdgfa, Acox1, Use1, Pmpca, Hsd17b10, Eef2,
Aldh9a1, Iah1, Slc3a1, Steap2, Gpr107, Pgp, Gpt2, Ap2m1, Sgms2, Slc27a2, Aldh3b1, Ginm1, Ppp6r3, Atp13a3, Tmem134, Fam110c, Fth1, Sardh, Tmem41b, Nenf, Mturn, Prcp, Etf1, Slc35e4, Spint1,
Atp5f1c, Cmtr1, Ppia, Ndufs5, Agpat3, Eif2b5, Mecr, Mrpl55, Slc22a13, Bet1l, Commd3, Ndufa13, L3hypdh, Ctsa, Snrpc, Selenom, Ripk4, Polr2l, Tmem97, Gnptg, Ndufb2, Abhd2, Selenoo, Galk1, Ciao1,
Mrpl28, Sqor, Sdf2, Leprot, Tmed10, Gchfr, Mad2l2, Pcyt1a, Mapkapk2, Jmjd7, Sdc4, Gabarapl2, Lpar2, Lage3, Npepl1, Gatb, Insig2, Dync1h1, Slc5a1, Slc39a7, Psmd3, Eef1b2, Tor1a, Rpl36, Slc25a26,
Hmga1, Atp5mc3, Tomm40l, Eef1akmt1, Stat3, S100a10, Nus1, Gpr160, Adprs, Ubxn1, Ndufs4, Ccng1, Tmem141, Zswim7, Med28, Fah, Cox7a2, Phyh, Evi5, Kdelr2, Arl6ip1, Ogfr, Szrd1, Bhmt2, Cpt2,
Tmprss2, Pycr3, Abca1, Abhd13, Mtdh, Hexb, Usp5, C1qtnf12, Shisa5, Plpp2, Esd, Slc2a9, Bdh2, Zhx3, Slc40a1, Hsbp1, Tm7sf2, Slc34a2, Tmem50a, Stard3nl, Sra1, Atad1, Slc25a10, Oard1, Wbp1l,
Tmub1, Psmb1, Snrpb, Rwdd2b, Susd3, Cfi, Tmco1, Ndufs6, Rps14, Bloc1s2, Banf1, Sec13, Chchd4, Sec11a, Uck1, Arln, Ppp1r15b, Tmem208, Strap, Sys1, Pnpo, Mgat1, Mogat1, Sec61a1, Slc30a9, Atp5pd,
Cope, Abcb7, Tmem59, Yipf4, Trabd, Nectin2, Chpt1, Sephs2, Kdsr, Cdhr5, Retreg2, Pdzd8, Decr1, Sptlc2, Bckdk, Ireb2, Insr, Gcnt2, Snu13, Ehhadh, Opa1, Tprkb, Rpl27, Hoga1, Grpel1,
Dnpep, Tapt1, Bcl2l13, Sppl2a, Eif3m, Dnaaf2, Wdr5, Sec61b, Fads1, Il11ra1, Mrpl41, Cox5a, Rab8a, Cdadc1, Rps20, Ndufc2, Atp5mj, Uap1l1, Zmpste24, P4hb, Alkbh6, Ogfod3, Slc30a5, Sgta, Mrps23,
Mchr1, Mrps14, Tcf25, Mapk13, Tmem33, Pes1, Rcan1, Ttc7, Egfr, Mtnr1b, Cyb561, G0s2, Akr7a5, Tmem106b, Rnf130, Rnf139, Mgst3, Kcnk1, Rhoa, Lmbrd1, Pgcka1, Kyat3, Hes6, Fdx1, Slc25a13,
Oaf, Pnkd, Phc2, Dmgdh, Guca2b, Mrpl9, Slc35b3, Mia2, Retreg1, Prob1, Nfkbib, Decr2, Tm9sf2, Ppara, F13b, Atox1, pc, Pex6, Por, Arfip2, Atp6v1h, Acad8, Polr2g, Fbxw9, Ndufv2, Smim12,
Dhcr24, Rpl7, Hagh, Suco, Lemd2, Exosc5, Eif4b, Tagln2, Pebp1, Naa80, Uxs1, Clptm1l, Plin5, Slc35d1, Mme, Cnppd1, Rab17, Rpl36a, Harbi1, Ndufb11, Rce1, Ssr3, Rab1b, Ext1, Eci1,
Tgm1, Tnfrsf21, Fau, Mcrip2, Cers6, Ndufs8, C1rl, Lamc2, Slc25a34

Down-regulated or lower (812):
Abl1, Acin1, Acrbp, Acsbg2, Acsm3, Acta1, Acta2, Actg2, Actl7a, Actl7b, Actl9, Actrt2, Acvrl1, Adad1, Adam18, Adamts2, Adamtsl2, Adcy4, Adcy5, Adgrd1, Adgrf5, Adgrg3, Ago4, Akap12, Akap3,
Akap4, Akap8l, Allc, Alox12, Amotl1, Ankar, Ankrd31, Ankrd60, Ankzf1, Anp32a, Antxrl, Anxa1, Ap1s3, Apba1, Apbb1ip, Arhgap24, Arhgef1, Arhgef10, Arhgef15, Arhgef25, Arpp19, Arrb1, Arrb2, Art4, Asap1,
Asap2, Atf7, Atn1, Atp1a4, Atp1b2, Atp1b4, Atp2a1, Atp6v1b1, Atp8b3, Atxn2, Bcl6b, Bend5, Bgn, Bicra, Bin2, Bmal1, Boll, Bpifa3, Brd1, Brd9, Btg4, Ca7, Cabin1, Cables2, Cabs1,
Cacna1h, Cacna2d1, Cactin, Cald1, Camkmt, Camta2, Capstert, Capza3, Card10, Casp8, Casq1, Castor2, Catsper1, Catsperb, Catspere1, Cavin3, Cbfa2t3, Cby2, Ccdc136, Ccdc185, Ccdc192, Ccdc196, Ccdc24, Ccdc54, Ccdc81,
Ccdc83, Ccdc92, Ccer1, Cchcr1, Ccin, Ccl19, Ccna1, Ccnd2, Cd19, Cd248, Cd3g, Cd72, Cd8b1, Cdca2, Cdca3, Cdh11, Cdh13, Cdk11b, Cdk5rap2, Cdr2l, Celf6, Cenatac, Cenpc1, Cep131, Cep162,
Cep85, Cep95, Cetn1, Cfap107, Cfap161, Cfap276, Cfap57, Cfap58, Cfap69, Cfap95, Cfap96, Cfap97d1, Cfh, Cfl1, Chd3, Chd5, Chd6, Chrna4, Cimap1a, Cimap3, Cimip1, Cimip2a, Cimip4, Ciz1, Clasrp,
Clgn, Clk2, Clk3, Clmp, CMTM2, Cnksr3, Cnn2, Ccr4, Cntnap1, Col14a1, Col15a1, Col1a2, Col22a1, Col3a1, Col4a1, Col4a2, Col5a1, Col6a1, Col6a2, Col6a3, Col6a6, Cox8c, Cpa5, Cpa6, Cpap,
Cplx2, Cpsf1, Cpxm1, Cpz, Crisp2, Crocc, Csnk2a2ip, Cst8, Cstl1, Cttnbp2, Cxcl14, Cxxc1, Cylc2, Daam2, Ddr2, Ddx25, Ddx39b, Dennd1a, Dgka, Cit, Dkk2, Dkkl1, Dlc1, Dll4, Dmpk,
Dmrtb1, Dmrtc2, Dnaaf1, Dnah8, Dnajb8, Dnajc5b, Dnajc5g, Dnali1, Dnhd1, Dock6, Dok5, Dot1l, Dpep3, Dpy19l2, Drc4, Drc5, Drosha, Dst, Dusp11, Dyrk4, Dysf, Ece1, Ecm2, Ecscr, Efcab3,
Efcab6, Egfl8, Egflam, Ehd3, Ehd4, Eif4g3, Eif5b, Elapor1, Elmo1, Emilin1, Eml1, Emp3, Emsy, Eogt, Epas1, Epb41l2, Epha5, Eps15l1, Erg, Erich3, Esm1, Evl, Ewsr1, Fam114a1, Fam178b,
Fam186a, Fam193a, Fam193b, Fam221b, Fam50b, Fank1, Fbln1, Fbln2, Fbln5, Fbn1, Fbrs, Fbxl22, Fgd5, Fgd6, Fhip2b, Fhit, Fhl5, Fhod1, Filip1, Filip1l, Fkbp6, Fnbp1, Folr2, Fos, Fosb,
Fscn3, Fsip2, Fstl1, Ftmt, Fyco1, Fyn, Gabra3, Gabre, Gabrr2, Galk2, Galntl5, Garin1a, Garin1b, Garin2, Garin3, Garin5b, Gata3, Gatm, Gdf10, Gdpd4, Gfpt2, Gfra2, Gimap4, Glipr1l1, Glipr2,
Glis1, Gnas, Gng11, Gnl2, Gnrh1, Golim4, Gp5, Gpr151, Gpr55, Grip2, Gripap1, Gsg1, Gstt4, Gtf2a1l, Gtf2f1, Gtsf1l, H1f7, H2ap, Hcls1, Hdgfl2, Heg1, Henmt1, Hip1, Hipk2, Hmgb4,
Hnrnpa2b1, Hnrnpd, Hnrnph3, Hnrnpul2, Hoatz, Hoxa7, Hoxb4, Hoxc6, Hr, Hspa12a, Hspa12b, Hspa1a, Hspb7, Hspg2, Huwe1, Icam2, Icos, Idi1, Igf2, Igfbp2, Igfn1, Il31, Il7r, Insrr, Ipo8,
Iqcf1, Iqcf3, Iqcm, Iqcn, Irag1, Irgc, Islr, Itga10, Itga5, Itga8, Itga9, Izumo3, Jag2, Jam2, Kank2, Kank4, Kansl3, Elk3, Kcnu1, Kctd19, Kdr, KIAA1217, Kif20a, Kif20b, Kif2b,
Kif2c, Kin, Klc1, Klf7, Kmt2b, Kmt2d, Kmt2e, Kmt5a, Kri1, Lamc3, Lats2, Ldb2, Ldhal6b, Ldhc, Ldlr, Lelp1, Leo1, Letm2, Lgals9, Lhfpl1, Lime1, Lin37, Lix1l, Lmo2, Lmod2, Loxl3,
Sap25, Lrrc18, Lrrc32, Lrrc63, Lrrc71, Lrrc74a, Lrrfip2, Lrrn1, Ltbp1, Ltbp4, Lypd4, Lyzl1, Mael, Man1c1, Map4k2, Marchf11, Marcks, Mast2, Mb, Mbd3l1, Mcam, Med12, Mef2c, Meig1, Meis2,
Meox1, Hgf, Metap1d, Mettl3, Mgp, Mical1, Mical2, Mink1, Mmel1, Mmp13, Mmrn2, Mns1, Mpdz, Mpg, Mroh2b, Mroh5, Ms4a14, Msn, Msrb3, Mtres1, Mtss2, Muc6, Mustn1, Myadm, Mybpc1,
Mycbpap, Myct1, Myh1, Myh11, Myh15, Myh2, Myh4, Myh6, Myl1, Myl2, Myl9, Mylk, Mylk4, Myo18b, Myom1, Myot, Nab1, Nav2, Ncam1, Nedd4, Nexn, Nfix, Nfyc, Nherf2, Nid1,
Nid2, Nkd1, Nkx6-2, Nlrp14, Nme8, Nod2, Nos2, Notch3, Nova2, Noxred1, Npas2, Nrep, Nsrp1, Ntrk3, Nuak1, Nudt14, Numb, Nup210l, Nupr1, Nwd1, Nxf1, Nxpe4, Oaz3, Odf1, Ogn,
Optc, Oxr1, Pabpn1, Pakap, Palm3, Papolb, Papss1, Pard3b, Parp6, Parvb, Patl1, Pax5, Pbx1, Pcdh12, Pcdh18, Pcdhgc3, Pcp4l1, Pdcl2, Pde4a, Pdha2, Pdlim1, Pdlim7, Pdzd2, Pecam1, Pggt1b,
Phactr2, Phf1, Phf21a, Phkg2, Phrf1, Pid1, Pinx1, Piwil1, Pkd2l1, Pla2r1, Plaat5, Plagl1, Plcg2, Plcz1, Plek, Plekhg2, Plekhn1, Plp1, Pltp, Pmfbp1, Pnpla1, Pom121l2, Pou1f1, Ppard, Ppp3r2,
Prelp, Pkd1, Prm1, Prm2, Prm3, Prpf3, Prps1l1, Prr12, Prr22, Prr27, Prr30, Prrc2a, Prss51, Ptchd3, Ptpn23, Ptprz1, Pvalb, Pxdn, Pygm, Qrich2, R3hdm2, Rab3il1, Rad52, Rara, Rarg,
Rasgrp3, Rbm25, Rbm28, Rbm44, Rbm6, Rbp1, Rcan2, Rcn3, Rdx, Rec8, Rgl2, Rgs22, Rgs5, Rgs7bp, Ripor1, Rnf133, Rnf17, Rnft2, Robo2, Robo4, Ropn1, Rph3al, Rpl10l, Rps6kb2, Rsph1,
Rsu1, Rtp3, Rufy4, Rusf1, S100a4, Cabp1, Safb2, Samd12, Sart1, Satl1, Saxo5, Scaf1, Scarf1, Scube2, Sel1l2, Sema3a, Sema3g, Septin12, Serpini1, Setd1a, Sf3a2, Sf3a3, Sfpq, Sfrp1, Sfswap,
Sh3bgr, Shank2, Shank3, She, Shfl, Shh, Shoc1, Sidt1, Slc12a3, Slc25a31, Slc4a3, Slc4a9, Slc9c1, Smarca2, Smarcc2, Smarce1, Smco2, Snapc4, Snca, Sncg, Snrpa, Sost, Sox17, Sox18, Sox30,
Sp100, Spag17, Sparc, Sparcl1, Spata16, Spata18, Spata19, Spata21, Spata3, Spata31f3, Spata31g1, Spata32, Spata4, Speg, Spem1, Spem2, Spem3, Spesp1, Spink2, Spmip4, Spmip5, Spmip9, Spo11, Sppl2c, Spta1,
Spz1, Srek1ip1, Srpx2, Srrt, Ssmem1, Stab2, Stag3, Stat4, Stk33, Stmn2, Stxbp4, Sun5, Svep1, Svil, Syce1, Syce3, Syn3, Syne1, Synpo, Synpo2, Syt7, Taf3, Tagln, Tbata, Tbc1d2b,
Tbxas1, Tcfl5, Tcof1, Tcp11, Tdrd3, Tdrd6, Tekt1, Tekt2, Tekt3, Tex101, Tex13c1, Tex22, Tex29, Tex47, Tex48, Tex55, Tfap2a, Tgfb1i1, Tgfbi, Thbd, Tjp1, Tle2, Tln1, Tln2, Tm6sf1,
Tmcc1, Tmco2, Tmco5a, Tmem255a, Tmem44, Tmem47, Tmem86b, Tmod1, Tmsb10, Tnnc2, Tnni2, Tnnt3, Tnp1, Tnp2, Tpm1, Tpm2, Tpm4, Tppp2, Tpst1, Trabd2b, Trappc14, Trib2, Tril, Trim36, Trim42,
Trim56, Trp53i11, Tsga10ip, Tshz2, Ttc23l, Ttc29, Tti1, Ttn, Tubb1, Tubgcp4, Txndc2, Txndc8, Tyw3, U2af2, Ubap2, Ubap2l, Ubl4b, Ubn2, Ubqlnl, Upf3b, Usp44, Usp8, Utrn, Vash2, Vcam1,
Vcl, Vim, Vipr2, Vwa3b, Wasf3, Wbp2nl, Wdr64, Whrn, Wiz, Wnk1, Wwox, Xirp2, Xrra1, Xylb, Ybx2, Zbbx, Zbtb20, Zbtb7a, Zcchc7, Zeb1, Zfhx2, Zfhx3, Zfp219, Zfp366, Zfp474,
Zfp532, Zfp579, Zfp652, Zfp692, Zfp827, Zfp865, Zmynd15, ZNF362, Zpbp2, Zswim2, Zswim9
